Tilmicosin
Homo sapiens, Enrichr library LINCS L1000 Chem Pert Consensus Sigs

Set type: genes differentially expressed after treatment with a drug or compound
Resource: https://maayanlab.cloud/sigcom-lincs/#/Download

Up-regulated or higher (246):
ABCA8 ABHD6 ACKR3 ACOT13 ADGRA3 ADGRL2 ADH1B ADM AGPAT5 AHNAK AKAP12 ANKRD10 ANKRD11 ANKRD46 ANXA2 AOC1 APEX1 ARHGAP29 ARHGEF40 ARL4C ASCL1 ATP1A2 ATP2B4 ATP5ME BBOX1
BCL2A1 BEX1 BIN3 BMP2 CA12 CA4 CALCA CASP2 CCL13 CCL2 CD200 CD34 CDSN CEACAM6 CELF2 CHD7 CHMP2A CITED2 CLCA1 CLU CPEB1 CRABP2 CRIP1 CRIP2 CST6
CTSG CTSV CXCL1 CXCL14 CXCL5 CXCL6 CXCL8 CYB5A DBI DEFB1 DERA DHDDS DNAJA3 DNASE1L3 DSC1 DSG1 DUSP4 EDNRB ELOVL4 ENO2 EZR F2RL1 FAM162A FAR2 FGFR3
FHOD3 FJX1 FLG FMO2 FSTL1 G0S2 GATM GBE1 GJA1 GNG12 GOLGA8A GOLIM4 GPM6B GPX3 GRIA2 GSAP GSPT2 GSTM3 HACD3 HBB HDDC2 HILPDA HLA-DOB HLA-DQB1 HNRNPL
HOPX HOXB7 HSPB8 ID1 ID2 ID3 IGFBP5 IL1R2 IMP3 INSM1 IRF8 IRS1 ITM2A KANK1 KLK5 KLK6 KLK7 KRT10 KRT2 L1TD1 LCE2B LRPAP1 LRRFIP1 MACF1 MBOAT7
MDFIC ME2 MFAP4 MFHAS1 MGP MPO MRPS2 MRPS28 MS4A12 MTCL1 MUC2 NDP NDRG2 NDUFA3 NIT2 NMB NME4 NOTCH2NLA NOVA1 NPTX1 NPY1R NRCAM NRN1 NUP205 NUP43
OGDHL OLFML3 OXA1L PAMR1 PARP2 PCCB PCNA PCOLCE2 PCSK1 PFKP PFN2 PI3 PIGG PIK3R1 PIN1 PLEKHF2 PLIN2 PLP1 PLTP PMEL POLR3G POLR3K PPA2 PPIF PPL
PPP3R1 PRMT5 PROCR PROM1 PSIP1 PTCH1 QDPR RANBP6 RAP1GDS1 RARRES1 RARRES2 RELN REPIN1 RFC5 RGS2 RNASE1 RND3 RPA3 RPS5 RRS1 RUFY3 S100A10 S100A11 S100B SALL2
SCGB2A2 SERPINE2 SFRP1 SFXN1 SLC20A1 SLC39A14 SLC46A3 SMAD4 SNAP25 SNRNP25 SOSTDC1 SPARCL1 SRPX STC1 STEAP1B STX7 SUCLG2 SVEP1 TARDBP TCF4 TCN1 TENT5A TFB1M TFF3 TJP2
TMEM45A TNC TPD52 TRIM22 TRIP6 TSPYL5 TTC39A TUBB2B TXNDC9 TYRP1 UCP2 UGCG UGT2B15 UGT2B17 VPS35 WFDC2 WWTR1 ZCCHC24 ZG16 ZMAT3 ZNF589

Down-regulated or lower (239):
ACP2, ACP5, ACTA1, ACTN1, AGR2, ANPEP, APOA1, APOB, APOBEC3B, APOBEC3G, APOC3, APOLD1, ARFGAP3, ARG2, ARL6IP1, ARNT2, ARPP19, ASS1, ATF3, ATF4, ATP9A, AURKA, BIRC2, BIRC3, BSDC1,
C5, C5AR1, CAMKK2, CAP2, CASP10, CCN1, CCR2, CCR5, CD52, CD8A, CEMIP, CENPF, CHAC1, CHST15, CIRBP, CKM, CLEC7A, COG7, COL11A1, COL2A1, COPS7A, CPA3, CREB3L1, CSTA, CTSD,
CXCL10, CXCL13, CXCL9, CYBRD1, CYP1B1, DAP, DLK1, DMXL2, DNASE2, DNM3, DOCK4, DUOX2, EGR1, EGR2, ELF3, EPHX1, FBXO21, FLNA, FOSB, GABRP, GASK1B, GBP1, GIMAP4, GIMAP6, GMPR,
GSTA1, GUCY1A1, GZMA, GZMK, HAT1, HLF, HMGB2, HMGCS1, HNMT, IDO1, IFI44, IFI44L, IGLL1, IGSF6, IL10RB, IL7R, INPP5A, IRS2, ISG15, ITGAV, JCHAIN, JOSD1, JUND, KAT2B, KIF20A,
KLHL41, KLK2, KLK3, KLRK1, KMO, KRT13, KYNU, LAMP3, LAPTM4A, LCK, LCN2, LEF1, LGALS3, LILRB4, LPAR6, LTBP1, LTBR, MAGEA3, MAGEA6, MAL, MAMLD1, MB, MCTP1, MEIS1, MICAL2,
MMP13, MMP7, MSMB, MYBPC1, MYBPC2, MYH2, MYL1, MYL2, MYO5A, MYO5C, MYOT, NBR1, NDC80, NEBL, NELL2, NKX3-1, NMU, NPL, NPY, NR4A1, NR4A3, NTRK2, NUPR1, NUSAP1, OAS2,
OAS3, OAT, OPTN, OSBPL10, OSBPL8, PCK2, PDGFC, PDK4, PEG10, PEG3, PLA2G7, PLAC8, PLEKHA5, PLEKHM1, PLK1, PLXNB2, POLB, POU2AF1, PRKCA, PRKCH, PRKCI, PSMD10, PSME4, RAB6A, RCBTB2,
RNF10, RNF103, RNF167, RNF19B, ROBO1, RPIA, S100P, SAT1, SERINC5, SERPINF1, SHMT2, SIDT2, SIM2, SIRT3, SLAMF7, SLC1A5, SLC2A5, SLC3A2, SLC7A11, SLC7A5, SMCO4, SNX10, SOBP, SPOCK2, SRC,
STAT1, STAT4, STK38L, SULT1A1, SULT2A1, SVIL, TARP, TBC1D8, TEAD4, TES, TFAP2C, TFRC, TLR4, TM9SF3, TMEM123, TMEM267, TNFSF10, TNNC1, TNNC2, TNNI2, TNNT1, TNS3, TPM4, TSC22D3, TYMP,
USP13, USP18, VAMP8, VNN1, WT1, XYLT1, YAP1, YBX3, YME1L1, ZBTB35, ZFP36, ZFP36L1, ZHX2, ZW10
